# Perturb_8905_KD_VTCN1_SRP406765

Organism: Homo sapiens
Source: Harmonizome dataset PerturbAtlas Signatures of Differentially Expressed Genes for Gene Perturbations
Set type: gene perturbation
Association: gene-gene perturbation associations by differential expression of gene A following perturbation of gene B
Measurement: gene expression by RNA-seq

KD perturbation targeting VTCN1 in Human embryonic stem cell cell line (Study accession: SRP406765) (PerturbAtlas)

Increased expression (89):
IFIH1 IFIT2 IFIT3 OAS3 OAS2 APOL6 DDX60L MX1 RIGI PARP12 PARP14 CMPK2 SAMD9 SLC15A3 USP18 OAS1 IFIT1 SP100 DDX60 IFI27 IFITM1 SAMHD1 RSAD2 PARP9 IFIT5
BST2 HERC5 NLRC5 TRIM14 BATF2 PMP22 CCL5 ISG15 IFI6 DTX3L SHFL PSMB8 GBP1 HELZ2 ZNFX1 LAMP3 PLAAT4 ETV7 PARP10 DHX58 APOL1 STAT1 HERC6 UBE2L6 UBA7
TAP2 EPSTI1 ATP10A IFI35 RTL9 TDRD7 TRIM22 PIK3AP1 IRF7 ERAP2 MYO1C IFI16 APOL2 ZC3HAV1 IRF1 SP140L ISG20 PLSCR1 TAP1 ARL6IP1 LGALS3BP NEK7 EIF2AK2 HLA-F PNPT1
PML CXCR4 PLEKHA4 ZMAT3 TRIM25 RABGAP1L GNB4 TLR3 BTN3A1 CCR1 CEACAM1 IL1RAP F13A1 TRIM38

Decreased expression (39):
VTCN1, SNN, LAGE3, BCAT1, CBY1, ARL2, ARL6IP6, SLC7A5, DCDC2, PRR11, CDC123, INIP, PIEZO2, RNMT, LAMTOR1, TMEM45A, LCLAT1, MAN2B1, TRIQK, HAS3, ANLN, CCND1, APIP, PFKM, LRRC3B,
IDH2, ITPK1, CERS2, FRY, AKT3, CASP6, GRIA4, SLC16A9, RPL27A, SYNGR2, IGSF9, AURKA, FOXE3, SPARCL1
